Organism: Homo sapiens
Source: Harmonizome dataset Tahoe Therapeutics Tahoe 100M Perturbation Atlas
Set type: drug perturbation
Association: gene-drug perturbation associations by differential expression of gene following drug perturbation
Measurement: gene expression by RNA-seq

Increased expression (100):
TRIO KCNMA1 SLC5A3 EREG ABL2 FNDC3B PTPRD TXNIP ABCA1 FAT1 GRB10 P4HA1 PALLD GPC6 CRIM1 CXCL8 SHC3 HIVEP2 CD109 ELL2 ZSWIM6 ATF6 CPEB2 CTBP2 MRPS6
FAM13A SEC31A MYOF CD55 TAS2R14 HSPA5 TTC3 KCNK1 YWHAZ PLOD2 DLG1 GFPT1 MGAT5 SEC24A MTR DYRK1A DCBLD2 ASH1L SOD2 CAMK2D LINGO2 DSTN NDRG1 EIF2AK3 TSC22D2
MMAB PCDH7 ATP2A2 COPA RFX2 TBC1D19 DENND4C AP3B1 FRMD5 ITGA3 ASCC3 TNNC1 COG6 FBXW11 ATP2B1 MBNL1 SGMS2 SUCO FAM219A TRA2A CRY1 TNFRSF10B PRELID2 SCFD1 SIRT1
SEC24D FHIP1A MAPK8 SCFD2 LIMCH1 MBNL2 BIRC6 FAM3C PEG10 ZNF451 ATOSA EXT1 MAPKAPK2 DENND4A TNFAIP3 WDR33 RIMS2 CANX SDCBP SLC2A3 PICALM MON2 NKAIN3 ASAP1 SLC41A2

Decreased expression (100):
NRG1, FN1, CYP1B1, VIM, PTGS2, IFI27, HLA-B, FTL, PTMA, TPT1, TMSB10, TMEM156, HMGA2, GLIS3, MT2A, GAPDH, RPL35A, RPL31, SQSTM1, KLHL5, OSMR, ITGA2, RPL26, RPL12, FOXP1,
ETV1, MBD5, ZC3HAV1, RPL9, AKAP12, RPL11, RPS19, RPS11, S100A6, TFPI, RPL37A, CDH11, RPS6, RPS8, HLA-A, DNAH5, RPS3, HMGA1, RPLP1, EFNA5, RPL37, RPS27A, SOX4, HPCAL1, EIF1,
TMSB4X, RPL23, SOS1, RPS21, FNBP1, KTN1, PLCB1, TBC1D8, FTH1, ENO1, RACK1, NTN4, UQCRB, TOMM7, COX4I1, TSC22D1, SEPTIN9, ZMYND8, RPS12, NRP1, RPL34, DPYD, RPS25, KHDRBS1, SKAP2,
LTBP1, ACTG1, TMED9, RPS29, RPLP2, RPS5, RPL36, RPL19, RPS23, SMOX, P4HB, RPS16, CD63, RERE, LDHA, CENPF, TMEM131, TPI1, CD44, B2M, RPS27, ADAM8, ITGB5, SCD, RPL28

Set: Pemigatinib_SW 900
Pemigatinib perturbation in SW 900 cell line (Tahoe Therapeutics)
